# CPC004 HA1E 24H-BRD-K47635719 (dexamethasone acetate)-10.0

Organism: Homo sapiens
Source: Enrichr library LINCS L1000 Chem Pert
Set type: genes differentially expressed after treatment with a drug or compound
Resource: https://clue.io/

Up-regulated or higher (43):
- CD93 (CD93 molecule)
- OSBPL7 (oxysterol binding protein like 7)
- ALOX5AP (arachidonate 5-lipoxygenase activating protein)
- CD4 (CD4 molecule)
- INTS9 (integrator complex subunit 9)
- IL16 (interleukin 16)
- ADH5 (alcohol dehydrogenase 5 (class III), chi polypeptide)
- FBXO21 (F-box protein 21)
- NRP1 (neuropilin 1)
- DPF2 (double PHD fingers 2)
- BTBD2 (BTB domain containing 2)
- NFKBIB (NFKB inhibitor beta)
- YIPF1 (Yip1 domain family member 1)
- SLC5A6 (solute carrier family 5 member 6)
- ZNF10 (zinc finger protein 10)
- CXXC1 (CXXC finger protein 1)
- IL12A (interleukin 12A)
- PRAMEF11 (PRAME family member 11)
- ALDOC (aldolase, fructose-bisphosphate C)
- WASHC3 (WASH complex subunit 3)
- WSB2 (WD repeat and SOCS box containing 2)
- ITPR1 (inositol 1,4,5-trisphosphate receptor type 1)
- AURKA (aurora kinase A)
- PTMA (prothymosin alpha)
- HNRNPA3 (heterogeneous nuclear ribonucleoprotein A3)
- JUN (Jun proto-oncogene, AP-1 transcription factor subunit)
- WNT7A (Wnt family member 7A)
- IER3IP1 (immediate early response 3 interacting protein 1)
- JAK2 (Janus kinase 2)
- IRF7 (interferon regulatory factor 7)
- TG (thyroglobulin)
- MACF1 (microtubule actin crosslinking factor 1)
- NR4A3 (nuclear receptor subfamily 4 group A member 3)
- CPOX (coproporphyrinogen oxidase)
- PPP1CA (protein phosphatase 1 catalytic subunit alpha)
- CCDC91 (coiled-coil domain containing 91)
- TBC1D1 (TBC1 domain family member 1)
- NPDC1 (neural proliferation, differentiation and control 1)
- IGFBP1 (insulin like growth factor binding protein 1)
- SPR (sepiapterin reductase)
- DYRK1B (dual specificity tyrosine phosphorylation regulated kinase 1B)
- TRIM13 (tripartite motif containing 13)
- CTDP1 (CTD phosphatase 1)

Down-regulated or lower (22):
- ABCA5 (ATP binding cassette subfamily A member 5)
- AKT1 (AKT serine/threonine kinase 1)
- ARHGAP35 (Rho GTPase activating protein 35)
- ATP6V1C1 (ATPase H+ transporting V1 subunit C1)
- ATXN7L1 (ataxin 7 like 1)
- BCLAF1 (BCL2 associated transcription factor 1)
- BDH2 (3-hydroxybutyrate dehydrogenase 2)
- CBLB (Cbl proto-oncogene B)
- CDKN2D (cyclin dependent kinase inhibitor 2D)
- CLINT1 (clathrin interactor 1)
- CLPTM1 (CLPTM1 regulator of GABA type A receptor forward trafficking)
- COCH (cochlin)
- DPYD (dihydropyrimidine dehydrogenase)
- FOXG1 (forkhead box G1)
- GHITM (growth hormone inducible transmembrane protein)
- GREM2 (gremlin 2, DAN family BMP antagonist)
- NR2C2 (nuclear receptor subfamily 2 group C member 2)
- NR2E1 (nuclear receptor subfamily 2 group E member 1)
- NR3C1 (nuclear receptor subfamily 3 group C member 1)
- ZNF821 (zinc finger protein 821)
- ZNF83 (zinc finger protein 83)
- ZNF862 (zinc finger protein 862)
